# BRD-K88510285_B675700.cdx_CL34_6.0_h_0.04_um

Organism: Homo sapiens
Source: Harmonizome dataset LINCS L1000 CMAP Signatures of Differentially Expressed Genes for Small Molecules
Set type: small molecule perturbation
Association: gene-small molecule associations by differential expression of gene following small molecule perturbation
Measurement: gene expression by L1000 assay

Increased expression (124):
KRT18 HERPUD1 CPM 1060P11.3 PEG10 UGDH CHAC1 FHL2 COL15A1 HSPA13 ABHD4 SAT1 MAFF HSPH1 STC2 GABARAPL1 MYOF KRT7 MGP COBLL1 EPRS1 CLIC4 TUFT1 OLR1 NUPR1
SORBS2 DDIT3 DDIT4 CITED2 THBS2 AKR1C2 ANXA1 DLK1 GABRP HSPA6 PPP1R15A RGCC OSER1 TMSB15A BAG3 AKR1C1 CSTA DUSP5 CEBPB DNAJB2 PSAT1 TPD52L1 HMOX1 DNAJB4 KRT15
TACSTD2 TFPI2 G6PD ACSL3 DNAJB1 PSMC2 GULP1 TXNRD1 DKK1 VEGFA ADM APOBEC3B GARS1 IFRD1 RTN1 CTH RHOB CLEC2B FASTKD5 GADD45A FGG IER2 ATF3 GPC1 PLIN2
DNAJB9 SCGB1D2 GNAS HSPA5 F3 DEPTOR ASNS IGFBP5 KRT5 PLAAT3 SLC7A11 C3 VTCN1 CCN1 TIMP3 NBL1 PHGDH HSPA1A HSPB1 PTP4A1 TP53BP2 REEP1 IGFBP6 CYP1B1 PIR
COL6A2 PEX11A DUSP1 CYP4B1 NQO1 EPAS1 ARMCX3 TFAP2C SLC3A2 ADGRG2 SCGB2A2 SLPI ALDH1A3 C1S FTH1 MTHFD2 SERPINH1 MSMB JUN FOSL1 GCLM TRIB1 GATA3 LTF

Decreased expression (61):
- ENC1 (ectodermal-neural cortex 1)
- FXYD2 (FXYD domain containing ion transport regulator 2)
- NRN1 (neuritin 1)
- PLEKHB1 (pleckstrin homology domain containing B1)
- CCNB1 (cyclin B1)
- CEACAM5 (CEA cell adhesion molecule 5)
- MYB (MYB proto-oncogene, transcription factor)
- CDC25B (cell division cycle 25B)
- GPM6A (glycoprotein M6A)
- SPON1 (spondin 1)
- IGHM (immunoglobulin heavy constant mu)
- TFF3 (trefoil factor 3)
- MYC (MYC proto-oncogene, bHLH transcription factor)
- IMPDH2 (inosine monophosphate dehydrogenase 2)
- PRR7 (proline rich 7, synaptic)
- PF4 (platelet factor 4)
- VIM (vimentin)
- COPS7A (COP9 signalosome subunit 7A)
- TSPAN3 (tetraspanin 3)
- CANT1 (calcium activated nucleotidase 1)
- HOXA10 (homeobox A10)
- GPX2 (glutathione peroxidase 2)
- TOX3 (TOX high mobility group box family member 3)
- BPHL (biphenyl hydrolase like)
- TSPAN8 (tetraspanin 8)
- EIF2S3 (eukaryotic translation initiation factor 2 subunit gamma)
- CDH17 (cadherin 17)
- SATB2 (SATB homeobox 2)
- LRP4 (LDL receptor related protein 4)
- DUSP6 (dual specificity phosphatase 6)
- ECI2 (enoyl-CoA delta isomerase 2)
- PRUNE2 (prune homolog 2 with BCH domain)
- KCTD12 (potassium channel tetramerization domain containing 12)
- B3GNT1
- FERMT1 (FERM domain containing kindlin 1)
- TCIM (transcriptional and immune response regulator)
- CCND2 (cyclin D2)
- BMP4 (bone morphogenetic protein 4)
- TLCD3A (TLC domain containing 3A)
- RNF128 (ring finger protein 128)
- CEMIP2 (cell migration inducing hyaluronidase 2)
- RPIA (ribose 5-phosphate isomerase A)
- PDSS1 (decaprenyl diphosphate synthase subunit 1)
- ATP1B1 (ATPase Na+/K+ transporting subunit beta 1)
- HAL (histidine ammonia-lyase)
- NREP (neuronal regeneration related protein)
- HPGD (15-hydroxyprostaglandin dehydrogenase)
- IFITM1 (interferon induced transmembrane protein 1)
- TGFBR3 (transforming growth factor beta receptor 3)
- GTF3A (general transcription factor IIIA)
- TYRP1 (tyrosinase related protein 1)
- GMDS (GDP-mannose 4,6-dehydratase)
- FABP1 (fatty acid binding protein 1)
- SERPINB1 (serpin family B member 1)
- ASCL1 (achaete-scute family bHLH transcription factor 1)
- CEACAM6 (CEA cell adhesion molecule 6)
- NEBL (nebulette)
- SORL1 (sortilin related receptor 1)
- SOX4 (SRY-box transcription factor 4)
- RRS1 (regulator of ribosome synthesis 1)
- PCCB (propionyl-CoA carboxylase subunit beta)
